# BRD-K50572265

Organism: Homo sapiens
Source: Harmonizome dataset LINCS L1000 CMAP Chemical Perturbation Consensus Signatures
Set type: small molecule perturbation
Association: gene-small molecule associations by differential expression of gene following small molecule perturbation
Measurement: gene expression by L1000 assay

Increased expression (7):
ABCA2 FAM20B IL1B TMEM184B ACTR5 ATP8B2 SSX2IP

Decreased expression (14):
- RUVBL1 (RuvB like AAA ATPase 1)
- PCBD1 (pterin-4 alpha-carbinolamine dehydratase 1)
- CLTC (clathrin heavy chain)
- LBR (lamin B receptor)
- RPL8 (ribosomal protein L8)
- ST7 (suppression of tumorigenicity 7)
- SCEL (sciellin)
- ZNF185 (zinc finger protein 185 with LIM domain)
- DNAI2 (dynein axonemal intermediate chain 2)
- HOXD10 (homeobox D10)
- SPAG1 (sperm associated antigen 1)
- PACRG (parkin coregulated)
- DNAI7 (dynein axonemal intermediate chain 7)
- SF3B4 (splicing factor 3b subunit 4)
